Set: TAK-901_PANC-1
Species: Homo sapiens
Database: Harmonizome dataset Tahoe Therapeutics Tahoe 100M Perturbation Atlas
Description: TAK-901 perturbation in PANC-1 cell line (Tahoe Therapeutics)
Set type: drug perturbation
Association: gene-drug perturbation associations by differential expression of gene following drug perturbation
Measurement: gene expression by RNA-seq

Increased expression (100):
AKAP12, HSP90AB1, GAPDH, PABPC1, FTH1, KCNMA1, RPS16, FNDC3B, FBL, TRIO, HSP90AA1, PTMA, YBX1, APLP2, SRRM2, UACA, ZFP36, ZCCHC7, RPS3, AKT2, RPS12, FMNL2, MYH9, RPS17, KTN1,
VIM, SQSTM1, HSPD1, PKM, SMG1, P4HA1, ENO1, CTBP2, RPL37A, RACK1, SAMD4B, EEF2, DNAJC5, EIF4G1, ANKRD11, VEGFA, BRD2, LOC112694756, INTS6, TPM3, PDIA3, NAP1L1, HSPA9, HUWE1, CENPF,
SFTPA2, RPS6, ZSWIM6, FTL, CARS1, PCBP2, DDIT4, NCOR2, PRKDC, JMJD1C, POLR2A, P4HB, SET, LRRFIP1, GOLGB1, RERE, NPM1, RPS2, POTEF, B2M, LDHA, PDIA6, SETD5, MACF1, EIF4G2,
RPLP2, SOX9, MAP1B, RPL11, PFN1, MBNL1, KRT18, EIF3A, UBAP2, FLNB, FXR1, NAV2, HMGA1, RPS23, WDR43, LRPPRC, GOLGA4, PAF1, SEPTIN9, RPL7, HNRNPU, EEPD1, NUP98, RPL26, MSN

Decreased expression (100):
HSPA5, TM4SF1, ACTN4, PPP3CA, SCD, EDN1, SEMA4B, ETS1, TNFAIP3, GCNT2, GPRC5A, CAVIN1, EXT1, SERPINE1, FOSL1, ANKRD33B, BCL2L1, IER3, RPLP1, RTN4, TXNRD1, ARHGAP29, KLF6, SLC35F3, TMEM41B,
ZNF780B, VCL, KLF10, ZNF546, CARD18, EGR1, BIRC3, TP53BP2, BHLHE40, ODF2L, NUAK2, EGFR, ICAM1, ITGB1, MCTP1, TMSB10, RPS24, MYL12B, FHL2, NOCT, CAV1, SMYD3, NFE2L2, SLF2, RNF169,
FAT1, ANLN, DDAH1, ERRFI1, RNF121, ENOSF1, BIRC2, IRF2BP2, BMAL2, NCEH1, PGK1, STK4, RUSC2, RASAL2, ALCAM, SPRY4, ITGB5, PYGB, MYL12A, SMURF2, PRKACB, RPL34, DDX50, NPC1, SEPTIN10,
CELF1, CD59, NT5E, BMERB1, ZBTB20, WSB1, ZNF217, CTPS1, RPL6, SLC25A36, CRYBG1, TAB2, PPP2CA, FRMD6, BASP1, PLAC8, RGS20, IL6ST, OSMR, PDIA4, ACSL4, PLEKHG2, CD2AP, ANKHD1, MON2
